PJVK
Homo sapiens, CM4AI KOLF21J CRISPRi Gene Perturbation Atlas, Harmonizome

Up-regulated genes (231):
ZNF106, IHO1, LHX3, SPAG8, PHGR1, NOBOX, SYCE3, HSPB6, SND1, C1orf146, NHERF4, UBE2L5, SLC25A41, H2BC3, POTEF, AURKB, TAFA3, NXPH3, HLA-DQA1, OVOL3, QNG1, ZNF436, KAZALD1, GFY, NUCLEOLIN,
CPA4, DEPP1, MMP12, GLIS3, CHADL, SULT1A4, TMEM263, LTB4R2, CD96, ADRA1B, EPO, FGB, TPSD1, GFRA3, RNASE6, MAGIX, SPCS1, ZC3H12D, LORICRIN, TAL2, P3H1, RELN, ZMPSTE24, DNASE2B, PCDHB10,
TMPRSS6, HHIPL2, TNFRSF9, RNF11, TBPL2, SPEGNB, HMGCLL1, MS4A6E, CC2D2B, CBLN3, HSPA12B, CTSS, FAM9C, CLDN12, MTERF2, GARIN5B, LOC107986768, ZNF808, GP5, INSRR, PLGLB1, PMP2, MEIKIN, RPL23A, SLC11A1,
TMEM31, MAGED4B, GOLGA6L7, KIAA1210, AHSG, SLC39A2, KCNS1, FGR, ZNF441, GALR3, RNF17, TRAPPC6A, TMEM88, STMND1, IL21R, CPN2, FOXJ1, RHOXF2, ANGPTL6, CCDC190, TAF9B, C10orf105, SLC23A1, HIGD1C, USH1G,
TRIM15, BTF3, ASGR2, OR2T8, DBX2, MAP3K3, ERICH4, PRSS57, ZNF366, VSIR, TNFSF4, MRPL57, TEX19, BTC, GPR75, CXCR6, NFKBID, C1orf232, OOSP3, C1QL3, PDF, DNASE2, CYBB, HKDC1, WFIKKN2,
GDPD2, VAMP2, H2AC1, AQP4, PDCD4, AR, EOMES, SMCO3, LCN9, NUDT15, LHFPL7, IFIT1B, CELA3B, ASB4, TNF, PRR35, CDCP2, NCKAP1L, KLRK1, IFNL4, DBNDD1, DRC5, MSANTD3, SUZ12, SLC26A4,
DRC1, GLT1D1, GALNT16, LRRC26, SIRPB1, CTXND1, TGM6, MESD, SLC45A2, SMIM36, ETV3L, HSD3B7, CCN5, ATP1A4, SLC12A2, LRRC70, FAM209B, MYOM3, TXLNA, GSTA1, KMT2A, PRR18, RNGTT, EQTN, OCM,
TDO2, C3orf80, EXTL1, HEPACAM, CCL27, PATE1, CLCF1, PTPN11, CD8A, ASPM, CLCA1, RAB36, GNG13, SLC35B3, ERVV-1, SPINK14, B3GNT3, ECM1, MUC17, MYLIP, ARHGEF33, TAS2R4, OR11G2, HAPLN2, NPIPB15,
KCNK3, HPN, GDF9, PASD1, MAP3K9, RSAD2, LAMP5, COPS8, MYO7B, PCDHA7, PDSS1, BNIP5, SPMAP2, ABCA10, GPRC6A, ACOD1, RHAG, CLEC11A, LAMP3, C11orf97, GOLGA8J, VCX3B, TNIP3, BCO1, TMPPE,
DIPK1B, LVRN, GMDS, PRR22, P2RX1, SLFN12L
